CYYR1
Homo sapiens, Harmonizome dataset CM4AI KOLF21J CRISPRi Gene Perturbation Atlas

cysteine and tyrosine rich 1 (NCBI Entrez Gene Database, 116159)

Set type: gene perturbation
Association: gene-gene perturbation associations by differential expression of gene A following perturbation of gene B
Measurement: gene expression by RNA-seq

Increased expression (231):
BTN3A3, PTPN20, TDRD9, GDNF, PRSS21, ALG10B, SUN3, FGR, LPAR5, DUSP10, UBQLNL, KIF1C-AS1, NIPAL4, PLA2G4E, RSPH6A, ANKRD22, CD68, TP53INP2, SERTM2, SP6, EPHB3, SPINK4, MPIG6B, PDIA2, SGPP2,
SLC25A41, PNLDC1, DLL4, NANOS2, STAP1, FOLR3, NR4A3, BTBD16, BSND, MS4A4E, GJB1, AADACL4, TTLL8, ADAT3, GNRH2, GLRA3, RFX6, ADAD2, RPE65, HBZ, LBX2, BHMT2, LILRB3, DMRTC1B, MYO1G,
KHDC3L, SLC22A13, CAPNS2, USP26, OAS3, MCHR1, GMCL1, FFAR1, ELOVL3, KRT86, C20orf202, SLC1A7, TRIM31, SMPX, CES4A, H3-5, REELD1, NOTCH2NLB, C1orf232, PRRT1B, CD8B2, AKAIN1, CFAP107, ATP5MGL, ALPG,
MYEOV, ASIC3, OLAH, CLDN5, PCDHB10, ATP13A5, ISM2, BPIFA2, FPR2, CFHR3, SELPLG, CATSPER4, C10orf67, NPIPB8, IL1R1, CDKN2A, PRR4, ARMS2, KCNT1, TPTE, NPIPB9, CXCL16, SLC6A4, CYP17A1, C9orf57,
CPSF4L, KAZALD1, ADAM2, TAF7L, CLEC4C, MAB21L2, ISLR, IGF2, ZCCHC12, C18orf63, EBF2, PDCD1, ZMYND10, RORC, TMEM150B, ONECUT3, GNG8, TIGIT, APOB, FSHR, SVOP, ITGB3, RASA4, SERPINB5, KCNA2,
KCNA7, ESPNL, LMX1A, LRRN4, GOLGA8R, MYADML2, LHX2, PGR, MORN5, PLA2G12B, SIGLEC10, SPHKAP, DEFA6, CFH, TSPYL6, LYZ, SIDT1, ABCA13, NUTM2F, POU4F1, CACNG3, RNF222, ZC3H11B, GRAP2, GALNT5,
OR14A16, IRX1, AHSG, CD22, CD84, CHRM1, RHOJ, PPP1R3G, VTCN1, AGBL1, CHRDL2, SULT1C2, FAM181B, SCRG1, TMEM222, NR1I2, WDTC1, BDKRB2, C19orf67, FCN3, SV2B, NOS2, ABI3, RYK, RNPEPL1,
PLPPR3, JARID2, MAPKAPK2, CAVIN1, FAM193A, EVL, RAP1GAP2, SMARCA5, HSPH1, CDH3, NUDCD1, ZIC2, SPIN4, GPHRB, TMEM106C, FAM222A, NUTM1, COL7A1, MRPL15, SEPTIN9, LANCL2, DLGAP5, FIGN, RPS27, SLC25A44,
TNFSF4, MDFIC, PKD1L1, MOGAT3, PXDC1, AQP4, ADCY4, EIF4B, IFT80, UBXN6, SPAG5, NCDN, LGR4, DDB2, CTDP1, NWD1, ZNF695, CORO6, SLC5A3, FAM43A, C5orf63, CCNF, LLGL2, UBLCP1, NRBP1,
CREB1, MYLK3, NUP133, DTX3L, SIDT2, ADPRM

Decreased expression (97):
LMO1, GET4, C22orf15, PNMA6A, RASL11A, FXYD3, C11orf96, SUSD2, NOX1, ANXA1, PTGFR, THRSP, THEM6, RAB7B, FZD1, HSPB2, TTLL2, RGL4, NELL1, ARHGAP40, PLA2G2C, MATCAP2, SPATS1, PLN, HLA-DRA,
TMIE, SLC5A1, CYP2A13, FBXL22, TTC9B, MUC16, NFS1, DNAH7, CWC27, CCDC68, SPICP3, OLA1, IRX2, SLC26A7, SLC17A7, PPP1CB, ZNF92, SOS1, OXSM, COX19, MORN2, ABCB4, UBE2D4, GSDME, EFCAB10,
ALG11, GPT2, BAG1, ZNF852, EMC7, AXDND1, ZNF446, SYBU, PDE2A, PRR12, ITGB1BP1, ACADL, EXOSC10, PDZRN4, FAM24B, PPHLN1, SOX10, PRDM15, KCNJ2, KCTD21, CDH7, PIP4K2A, C5, DNMT1, SMG6,
TSLIG3B, TSC22D1, H2AC12, NUP43, MALRD1, CDK13, KANK2, TEAD1, CCT8, GALNT2, SH3GL2, MRFAP1, TADA3, TRO, CYYR1, CAPN12, MRPS7, CDS1, MT1M, EGFL8, KHK, FZD6
